CPC020 HT29 6H-cogentin-10.0
Homo sapiens, Enrichr library LINCS L1000 Chem Pert

Set type: genes differentially expressed after treatment with a drug or compound
Resource: https://clue.io/

Up-regulated or higher (33):
- ACAA2 (acetyl-CoA acyltransferase 2)
- ARHGAP19 (Rho GTPase activating protein 19)
- CAD (carbamoyl-phosphate synthetase 2, aspartate transcarbamylase, and dihydroorotase)
- CD4 (CD4 molecule)
- CDK10 (cyclin dependent kinase 10)
- CEP57 (centrosomal protein 57)
- CEP68 (centrosomal protein 68)
- CLCNKB (chloride voltage-gated channel Kb)
- CLU (clusterin)
- DTNA (dystrobrevin alpha)
- ECEL1 (endothelin converting enzyme like 1)
- ENSA (endosulfine alpha)
- ITCH (itchy E3 ubiquitin protein ligase)
- KBTBD11 (kelch repeat and BTB domain containing 11)
- KCND3 (potassium voltage-gated channel subfamily D member 3)
- KIF15 (kinesin family member 15)
- MAP2K2 (mitogen-activated protein kinase kinase 2)
- MEIS3P1 (Meis homeobox 3 pseudogene 1)
- MIA2 (MIA SH3 domain ER export factor 2)
- MT1G (metallothionein 1G)
- MTMR7 (myotubularin related protein 7)
- MYC (MYC proto-oncogene, bHLH transcription factor)
- NBR1 (NBR1 autophagy cargo receptor)
- NCR3 (natural cytotoxicity triggering receptor 3)
- NPHP4 (nephrocystin 4)
- NPHS1 (NPHS1 adhesion molecule, nephrin)
- NRXN2 (neurexin 2)
- PIGF (phosphatidylinositol glycan anchor biosynthesis class F)
- PKIG (cAMP-dependent protein kinase inhibitor gamma)
- SPDL1 (spindle apparatus coiled-coil protein 1)
- TANK (TRAF family member associated NFKB activator)
- TBX10 (T-box transcription factor 10)
- ULK2 (unc-51 like autophagy activating kinase 2)

Down-regulated or lower (22):
- ABHD2 (abhydrolase domain containing 2, acylglycerol lipase)
- ACSBG1 (acyl-CoA synthetase bubblegum family member 1)
- AQP1 (aquaporin 1 (Colton blood group))
- ARHGAP25 (Rho GTPase activating protein 25)
- ATP2B1 (ATPase plasma membrane Ca2+ transporting 1)
- AURKA (aurora kinase A)
- BAHCC1 (BAH domain and coiled-coil containing 1)
- BBS4 (Bardet-Biedl syndrome 4)
- CCDC33 (coiled-coil domain containing 33)
- CCL18 (C-C motif chemokine ligand 18)
- CCNE2 (cyclin E2)
- CHKA (choline kinase alpha)
- GABRA4 (gamma-aminobutyric acid type A receptor subunit alpha4)
- GOLGB1 (golgin B1)
- HEG1 (heart development protein with EGF like domains 1)
- HEMK1 (HemK methyltransferase 1, mitochondrial release factors N(5)-glutamine)
- IGFBP1 (insulin like growth factor binding protein 1)
- NTRK2 (neurotrophic receptor tyrosine kinase 2)
- OXA1L (OXA1L mitochondrial inner membrane insertase)
- SEC22B (SEC22 homolog B, vesicle trafficking protein)
- UBE2J1 (ubiquitin conjugating enzyme E2 J1)
- ZSCAN12 (zinc finger and SCAN domain containing 12)
